Clonidine (hydrochloride)_LS 180
Homo sapiens, Harmonizome dataset Tahoe Therapeutics Tahoe 100M Perturbation Atlas

Clonidine (hydrochloride) perturbation in LS 180 cell line (Tahoe Therapeutics)

Set type: drug perturbation
Association: gene-drug perturbation associations by differential expression of gene following drug perturbation
Measurement: gene expression by RNA-seq

Increased expression (100):
ATP1B1, HSPA5, HSP90B1, PTMA, HSP90AA1, KRT18, FAT1, CD55, LMO7, KLF5, SPTBN1, MYO1E, TPT1, AHNAK, HSPD1, HNRNPA2B1, HSPA8, VCL, MACF1, ERRFI1, ITPRID2, EXT1, PLEC, ATP2B1, KRT8,
EGFR, TPM4, H1-0, SOX4, SLC12A2, TFF1, SPTAN1, ASPH, MYH9, H1-4, SLC38A2, PPP1R15A, B4GALNT3, TMSB4X, DNAJA1, DSPP, HYOU1, MED13, DDX5, MYO5B, RAB10, IER3, LPP, PKP2, B2M,
ONECUT3, LURAP1L, SMAD2, USP53, RPL7A, HERPUD1, HSP90AB1, EPCAM, CD44, DCBLD2, HIVEP2, PDE10A, RPS8, PDIA4, MUC13, CLTC, SERPINB1, TPM1, EPS8, BZW1, ITGA2, BRD2, YWHAZ, YWHAE, AREG,
LAMB3, HNRNPA1, RIGI, LAMA4, DDX46, GAK, SRRM2, CEACAM5, HNRNPU, PPP3CA, ADGRV1, ACTG1, ARHGAP42, NASP, RAD21, VTI1A, CUX1, XRCC6, PRKDC, ILF3, CALM2, DDX39B, DYNC1H1, DST, HNRNPUL2

Decreased expression (100):
GAPDH NPSR1 MUC6 NDRG1 GPRC5A FTH1 MUC5AC EZR FLNB CALB1 GBE1 GRIN2B P4HA1 ZNF292 BCKDHB NALF1 FAM13A BIRC6 PPARG GPHN PTK2 SLC2A1 PABPC1 CD46 UBA6
KDM4C KDM7A DLG1 MED13L GOLGA4 SCD PHLDA1 TNFRSF10B FUT8 ANXA2 RNF217 GREB1L TXNIP ITGA6 MBD5 NFIA TBC1D5 HSD17B12 CAMK2D LRBA EEF2 PHKB ITGB4 PTEN CCSER1
ESYT2 ANK3 TBL1XR1 PUM2 AGAP1 GSK3B SBF2 CCNY ERBIN PHIP SLC35A3 COG5 MGAT5 TNS4 VEGFA ZBTB20 RPS6KA5 MCTP2 PPP2R2A RAP1B FHIP1A PERP UBE2R2 SREBF2 SIPA1L1
FTL RIN2 RPL36 RPS6 RPL11 RPLP1 FNBP1L ZFAND3 RTN4 NEDD9 MUC5B ASCC3 EEPD1 POTEF TMEM165 USP34 MUC17 MKLN1 RAB3GAP1 CASK SLCO1B3 RIC1 SCAF11 STRN3 PELI1
